Gene set: A549 TIE2 KINASE INHIBITOR 10UM 24H
Species: Homo sapiens
Database: Enrichr library Sciplex Drug Perturbation Signatures 2025
Set type: genes differentially expressed after treatment with a drug or compound
Resource: https://jaspar.elixir.no/

Up-regulated or higher (497):
PPP1R13B, ANKRD11, G3BP1, ICE2, MYH10, UBL4A, SEPTIN11, KNL1, CCT2, NRCAM, SETD3, TMEM97, TMTC2, COX8A, ATP11C, EFTUD2, LGR4, DCP2, RPS2, NOP56, INTS7, PKM, MTREX, NPM1, DNAJA2,
RPL4, ZNF33A, DNAJC5, GFPT1, DHX29, RPTOR, RPL13A, TPX2, DDX46, SSRP1, IARS1, CRTAC1, PRELID1, ATP13A3, ATP11B, ITPA, DDI2, UBE2M, RPSA, KRT18, GART, SMARCAL1, YWHAE, LRP1B, CAMKMT,
CRYBG3, PCDHB16, TSR1, NUDC, BPTF, FTH1, TACR1, TMEM123, SPECC1, WDR35, POLR1A, KIF14, SKAP2, TAPBP, RECQL, NUP155, NQO1, GOT2, UTRN, KRT7, GPX2, RPL39, CALM1, ZDHHC9, KIF4A,
AKR1C3, LMBR1, ATP5MK, ZCCHC8, CBFA2T2, PLXNA2, MAVS, GDI2, TFRC, AP2B1, LDLR, PTRH2, GLIS3, CALU, UBAP1, MTDH, HSPBP1, GPR39, FZR1, CDR2, MEIS2, NUCKS1, CANX, SCAI, NOL10,
KMT2C, FARS2, METTL6, FUCA2, ZC3H13, RAI14, USP24, ELOVL5, MRPL13, NCAPD2, MLXIP, ANP32B, LSM14A, SMC4, USP40, SPAG9, RBM15, KIF5B, HSPD1, NFE2L1, EIF2S3, PTP4A2, LARP4, NONO, TLN1,
LANCL1, PDIA3, TELO2, PFDN1, PPM1B, DTD1, MMAB, AKR1B10, TESC, WIPF2, SPSB1, PAF1, NCKAP1, PFN1, SOS2, DHX36, HDGF, CAMSAP2, NUP210, PPP2R1A, EXOC6, GCLM, SCAF1, CCNI, ITGB5,
ZDHHC5, SUZ12, DHDDS, LNPEP, TMSB10, SFXN1, BRCA1, DIAPH1, ARHGEF7, TCERG1, SLC25A1, RSL1D1, DENND5B, MKI67, ABI2, ETHE1, RAB6A, NDUFB2, DIAPH3, NCOR1, RPL37, VPS72, VPS13D, TUBB4B, TOR1AIP2,
PHACTR2, NUSAP1, CNTNAP3, SKP1, CEP112, PPP1R9A, ANKRD23, FTL, CHCHD2, CD109, USP6NL, MTHFD1, EEF1D, AGR2, NT5C3A, MACF1, FOCAD, NCEH1, VGLL4, BSG, PSMA4, SNRPB, RPL23, SUPT5H, CCDC57,
CYB5B, TIMM44, SPATS2L, BRI3BP, SFT2D2, MUSK, SQSTM1, PIGT, COG5, RPL29, TMEM135, FASTKD1, GAPDH, POLR2L, AHDC1, FDPS, TTLL10, YY1, NFIB, CYCS, UBE2E1, TOB1, UBTF, ENO1, TXNRD1,
SHCBP1, MAP3K2, TUBGCP2, MYADM, GRB2, SGMS1, COPG2, TMEM120B, ALDH3B1, CNNM1, KPNA2, MMS22L, SOAT2, STAT5B, FANCM, BRF1, PRR11, FLNB, KDELR1, PHGDH, DCAF1, AP2S1, WASF2, SERBP1, MUC5AC,
SRGAP2, EPRS1, NRDC, RPLP1, IGF2BP2, RNF10, CENPE, TKT, CYTH1, MTHFD2, BAZ1A, PPIA, LRPPRC, RPS27, CEP55, PSME4, CARM1, ANKRD13C, MYLK, CHORDC1, PON2, EIF3B, TUBB, KPNB1, KHSRP,
SQLE, PSMD4, SLC35F5, AURKA, LRBA, WNT7B, CTDSPL, FRMD3, ANAPC11, PPM1G, MYO1B, CACNB2, SCD, CAPZB, RPS8, STAU1, PRG2, MTRFR, PTMA, C1QBP, SEMA3A, ALDH3A1, HSP90AA1, RAD51C, RPL10A,
AGFG1, USP47, TRIM37, LRRC58, ACTN4, PM20D1, THRB, AHNAK, HUWE1, RPS28, TALDO1, RPL31, STYXL1, NPAS2, METTL26, PBX1, STK32B, DCAF7, SBNO1, LAPTM4B, COQ8B, IMMP2L, TPI1, SLC38A1, PPP3CC,
CBX5, KTN1, H1-10, UXS1, GPHN, SLTM, ADI1, MAP3K5, HOMER2, RAD21, MRPS34, SYCP2, TRIM28, SLC19A1, FADS2, LONP1, IQGAP1, UBR4, TCAF1, ANXA2, TMX2, PSMD14, FAM13B, ARMH3, SND1,
SET, RNGTT, HGS, PLPP1, RPL35A, EPB41L5, ALDH18A1, PXDN, PTPN3, LOC112694756, EIF1, GNPDA1, SLC7A11, RIMOC1, ZNF75A, DPY19L1, NUP98, FOXO1, CCDC18, TTC3, RAB21, ATXN1, SCAMP2, RPS7, IQCB1,
TTC27, MCM10, HNRNPA2B1, UBE2R2, IFT74, RPS27L, GINM1, FIGN, EIF2AK1, PSMD8, EPB41L2, SLCO3A1, RPL12, DHX8, ITFG2, PRRC2C, TFCP2, TARBP1, SCLT1, RPL30, PPP6R2, MPRIP, RALGAPA2, PUM3, SEPTIN6,
PSMD1, NSD2, HNRNPC, UCHL1, CXCL5, DIDO1, AARS1, HSP90AB1, PPIB, RORA, HECTD1, CDC37L1, RBL1, NUP160, YARS1, KIF18A, SLC2A6, PCYOX1, AFF1, TM9SF3, CPSF4, SPOP, FNDC3A, UBR3, TUBA1B,
LBR, H3-3B, WDR43, TRAP1, LAMP1, KLHL5, ILF2, MAP1B, MGAT5, LPIN1, CCT3, H2AZ2, GABRB3, CEACAM6, PDIA4, EIF4G2, BBS4, HMGA1, LRRC59, XPO1, GSTP1, QARS1, RPS23, PGPEP1, DYNC2I2,
MGST3, MFSD6, TSC22D1, MCM4, TPM3, ATP6V0E1, TRAPPC12, EIF3H, SCAPER, MED13L, GLRX3, RFX3, TMPO, TRIO, GNE, DHRS3, MLEC, ARMC8, BTN3A3, MGST1, ANKRD33B, KRT19, TRNP1, SRP72, TPR,
RABGAP1, KRT8, ATP2A2, CNBP, TAMM41, LARP4B, VCP, CENPF, IGFBP3, ILF3, SMARCA4, RPS6, SLC6A6, ACTG1, GGA3, U2SURP, NME1, ZKSCAN1, HDHD3, CAPNS1, PFKP, MBD4

Down-regulated or lower (500):
EPAS1, KPNA6, SMIM14, VPS53, PRICKLE2, KSR1, SLC25A13, FAF1, EHMT1, GOSR1, SUPT6H, ANKRD27, POFUT3, LRP10, SLC25A26, PRKCSH, EFNA5, CDK13, COL26A1, CPLX2, DCBLD2, UNK, ARHGAP32, SIK3, AGO3,
TTC17, PSD3, MIA3, RPN1, USP34, GNB1, TNFRSF10B, FAM219A, GPCPD1, HSPA9, ACACA, TOP3A, PPT1, FARSA, FBXL20, RNF19A, RNF145, TANK, ARL15, RTN4, JMJD1C, NR2C1, ELMO1, DGKD, ASXL2,
HNF1B, PRKD2, OSBPL10, DDTL, TNPO1, LRCH1, TPM4, GALNT11, SHLD2, PTPRK, ATP2B1, NUCB1, HLA-E, FN1, CNTNAP3B, PCNX4, AKR1C1, LAMC1, RAB3GAP2, SETD5, ZMYND8, CAMK1D, DNMBP, WDR72, PLCB1,
IGF1R, CAMK2D, RBM10, MICU2, TBC1D8, VASP, NCOA7, SCN9A, VMP1, CORO1C, LUC7L3, ANKRD44, PLA2G4A, GBE1, CAPZA1, DNAJC16, MAP7, CXXC1, TNRC6B, MYO5A, ERC1, ALDH1A1, SP3, RIOK3, TAF15,
EGFR, WWOX, CSPP1, NDUFA10, PACS1, HSPB1, ITGB1, AKT3, MICU1, SREK1, P3H2, ARHGAP26, FNDC3B, SPNS1, ZMAT4, ETFA, NFX1, PCSK5, HERC4, RPL28, PATJ, CD44, P4HB, TGFBI, CDC42BPA,
ETF1, ABCC2, EPB41L1, MBTD1, HNRNPD, EEIG1, BMPR1B, SHANK2, ANKS1A, RASAL2, COL4A4, SUMF2, SPATS2, GPC6, KLF12, UBE2D2, HGD, JUP, NCOR2, NOCT, PDGFD, RNF213, TIMM23, DCAKD, TOM1L2,
ARHGAP5, ZNF652, SEPTIN7, ANXA4, AFF4, PCGF6, HACD2, TMEM117, CP, GRAMD1A, ARPC2, USP3, PDE4B, LPP, SLC45A4, LINGO2, RPS6KB1, PDE10A, SERPINE1, PAPPA, RAB10, ASPH, GLS2, MVP, PLAA,
SETBP1, LMNA, HIP1, TBC1D5, AKR1C2, CYP24A1, MYO1E, NEK9, NRG1, SFTPA2, ATN1, JADE1, MAU2, UGGT1, PDXDC1, ESYT2, XIAP, PPFIBP1, BAIAP2L1, KRT81, CMIP, PCDH9, NR3C1, ANKIB1, TMCC1,
SRFBP1, SLC23A1, BRAF, WWP1, FAM193A, ASAP1, ZDHHC14, MMS19, DAPK1, FANCI, SYT1, ZNF638, SSR3, ABTB3, SEMA3C, NCOA3, SSR1, PDE3A, PCNX2, AOPEP, UHRF2, LARGE1, PLEKHH2, RALGAPA1, NR2C2,
EXT1, BMPR2, ASH1L, PRKCA, IGFBP4, IGSF11, LPGAT1, PPP1R21, B4GALT1, SNX25, HIF1A, PHLPP1, FAM168A, KIF13B, CDK17, SPTBN1, ANK3, CHD9, SERPINB1, LIMA1, SETX, LDHB, QRICH1, SLC12A2, HECW1,
FHIT, STAT3, GPRC5A, CPEB2, SEL1L3, BTBD7, NRP1, CRK, VCL, SKIL, PAIP2, PHF21A, UVRAG, TMOD3, ITGA3, MLLT10, PAQR5, SBF2, CLASRP, RASSF8, ASL, PLSCR4, ERC2, DDB2, FGA,
AHNAK2, CNTN1, UPF3B, PTGR1, PHF14, RPS3, SENP6, YWHAQ, PPP2R3C, DPY19L3, FAF2, ATP6AP1, ZMYM4, ABCC4, NR4A1, TNFAIP8, FAM222B, TLK1, RNF34, COL18A1, TP63, CREB3L2, RHPN2, MLLT3, NBEAL1,
PTMS, FAM161A, FGD4, ZFHX3, CHEK2, BICC1, KYNU, MBOAT7, PMEPA1, STRBP, RHOF, DOCK5, PTPRM, VPS13C, FERMT2, CEP85L, ADAMTS10, RAP1GAP2, CPEB4, ABCC1, PPP3CA, GAB2, PARP4, BBX, HP1BP3,
BRD10, SSH1, USP32, VIRMA, STK24, ATOSA, ECE1, USP53, LPAR1, CACNA1D, ASTN2, RAB1A, ACER3, NFIA, TAOK3, CSGALNACT1, SIPA1L3, PDIA5, GATAD2B, SLC2A3, DENND5A, FBXW8, FCGBP, IBTK, AUTS2,
MARK3, TACC2, GPD2, ZNF644, NR6A1, PLD5, ADD1, CELSR1, TTC39C, KIAA0753, PKD1, DLG1, SOCS6, PLEC, CADM1, PARD3, DSCAM, ABCC3, WDFY3, PHKB, LARP1B, POC1B, TRIM33, CDS2, EXOC6B,
BNC2, RFX2, NR4A2, KMT5B, PTPRJ, EDEM3, SH3D19, RTTN, ARHGEF28, APBB2, ITCH, INSR, WWTR1, SESTD1, MYO1D, HGSNAT, MRTFA, BLVRB, POTEF, SLC9A7, CLIP4, MYO10, TRAPPC9, NIPBL, GKAP1,
SMAD6, NFAT5, CDHR3, SLC7A7, SMAD5, C2CD5, ZBTB20, PSMD3, ACYP2, NAMPT, EIF4B, PER2, IL13RA1, JARID2, N4BP2L2, FBXL18, ATG7, CRIM1, TMEM41B, TTL, CUX1, TP53, XRCC5, RPL37A, MCU,
SMYD3, NSD1, HERC1, ATE1, PTP4A1, AKAP13, PTPN12, LGALS12, CDK8, MAML3, SYNRG, RRBP1, SSH2, ZFR, MSN, TM4SF4, NEDD4, TRAM1, XPR1, YAP1, PDIA6, SPAG7, AGAP1, ETV6, NDUFS4,
PTPRF, INTS1, DOCK1, LYPLA1, PKP4, IER5L, GPATCH8, TNKS2, FBXW4, STK38L, LDLRAD3, MDM2, KLF7, PPP1R12A, KDM3B, CD59, FTO, ARRB1, ZNF721, ROBO1, PDE4D, CST1, MFHAS1, BASP1, FAT1,
FAM107B, AGPAT3, GALNT10, VTI1A, GTF2F2, EGLN1, KIF21A, EZR, ARHGAP18, BCAS3, UTP20, APP, ACTN1, ARID2, CLIP2, ST6GAL2, SLC25A43, RBM6, ATAD2B, RPL19, SH3KBP1, CLASP2, AMIGO2, KLHL20, DENND1B
